# CENPE (DataSet_03_051)

Organism: Homo sapiens
Source: KnockTF
Method: differential expression after knockdown or knockout of a transcription factor or cofactor; direction is not given

Most changed genes, in the source's order (500):
SAMD9, IFI44L, PSMB8, IFIT3, AGR3, IFI44, CMPK2, BST2, LAMP3, OAS2, HERC5, IFI27, PSMB9, IFIT1, SCUBE2, TRIM22, UBE2L6, FGF13, DDX60, IFIT2, SHFL, CCDC83, XAF1, NMI, MX2,
ABCA12, KRT6A, RTP4, OAS1, MX1, HMCN1, SYBU, ERRFI1, CRISP3, TAP1, USP18, PARP12, TRANK1, CAV1, SP110, BATF2, PARP9, MUCL1, RSAD2, AKR1C3, ELAPOR1, IFITM1, FAS, CDH18, GBP3,
OAS3, RLN2, CSTA, COL3A1, TRIM16, RAMP3, ISG15, LGALS3BP, DSCR8, SLC2A10, TNFSF10, BLNK, H2BC17, PAPSS2, CLIC3, CA2, DDX60L, IFIT5, RIGI, TFF3, TMEM140, IL20, CEACAM6, H3C2, AGR2,
IFI35, KLF4, STAT1, HLA-B, UGDH, KLK11, TRIM21, IFI6, IFIH1, VAV3, ARRDC3, GALNT7, HLA-C, TAP2, ITM2A, GMPR, CCL5, TYRP1, SAMHD1, KRT23, S100P, UBE2E2, NLRC5, HLA-A, SH3BGRL,
UGT2B15, OASL, H4C8, ISG20, FHL1, PKIA, PLCB4, TMEM45A, PLSCR1, PARP14, BTN3A2, UBE2M, VAT1L, TDRD7, SULF1, BAX, SLC16A14, COBL, DLST, PXDN, MACC1, HLA-F, HNRNPA1, CALCR, H2BC4,
NFKBIZ, OPTN, PRICKLE2, CEACAM5, COL5A2, IRF2, ZNFX1, MATCAP1, H2BC21, ASCL1, OPHN1, SPOCK1, ZNF222, DCP1B, FXYD7, RBM43, SPRR1B, SCIN, CYFIP2, SDCBP, CDCA7L, IRF7, FBXL9P, SLITRK6, SLC1A1,
MVP, IGF1R, EPDR1, FILIP1L, HERC6, PRR12, FAT1, SP100, MALL, CALB2, LXN, ANXA1, CYP1B1, ATP6V0A4, COL4A6, HINT3, HDX, FBXO27, AGBL2, LOXL1, IFITM3, COXFA4L3, TIMP2, COL4A5, CDKN1A,
S100A16, PRRG1, IFT70B, RND3, CXCL12, GBP1, CASP7, CTSO, ATP8B2, PHF11, SOX2, PLAT, PYGL, CARMIL3, PCP4, NELL2, CTSC, DTX3L, GPT2, AMIGO2, BEX5, NINL, APOL3, SASH1, SPATA18,
WIPI1, SOX9, RSPH1, NRIP1, SLIT2, BBS12, GPR158, ERC2, GRB14, EIF4EBP1, TRIM38, CD59, MAP4K3, PMAIP1, JSRP1, GCHFR, RIN2, ZNF251, C21orf91, IFITM2, CFAP44, TLR2, CDC6, CLCN6, RAP2C,
ARMCX2, RDX, STC1, HMGN5, GRHL3, RMST, MB, PRIM2, TEKT1, HBM, CALML5, SCT, ATP6V1A, MEIS1, BMP5, APOD, SLC22A15, APOL1, WDR5B, SERPINA1, ARRDC4, VANGL1, PITPNB, PSAT1, TLE2,
SEPTIN1, NUCB2, MYO1F, TRIM5, SLC38A3, C1orf210, CORO2A, S100A14, GNB4, KLF6, TM4SF1, CDT1, MOV10, C3orf52, TGFB2, CTSH, SLC39A7, CHGA, IFNB1, DPYD, B3GALNT1, DCAF17, TFF1, MATK, CSGALNACT1,
FLRT3, VTCN1, TMEM87B, KCNE4, BNIP3L, ABLIM1, CRLF3, PABPN1, CENPV, PRM3, HEPACAM2, NHLH1, TEX14, KLHDC7B, ANKRD35, RPTOR, KCNJ8, ZFYVE26, CCR1, PNPT1, GFRA1, ADM, PALM, H2BC11, CCR3,
BAK1, ZG16B, CCL26, CTHRC1, LOC401052, TMEM50A, SULT2B1, ST6GALNAC2, EPHA4, HEATR4, LIAS, RRN3P3, BCAT2, F2RL3, HES4, LRG1, SIPA1, MICAL1, TAF1D, TRIM69, ABCA5, BATF, CST4, ID2, PRORSD1P,
UBE2T, CXCL11, RNF149, AREG, P2RY13, GAL, CEMP1, HLA-G, ZC3HAV1, SUCNR1, HAPLN1, AP1S1, NEBL, CD36, ADAR, FOXI1, LIF, HS3ST3A1, CPE, H1-2, H2AC6, GPR101, TBC1D23, FKBP10, ADORA2B,
UPK3A, TRIM35, MICB, LYPD6B, SDC1, CAND2, TMCO1, FEM1C, RPL10L, C14orf132, IGFBP3, DRAM1, KRABD3, NSMCE3, GPBAR1, SPTBN2, H2BC5, CXCL10, SLC41A2, SPATA31G1, CCDC191, GTF2IRD2B, C6orf141, GOLGA8A, UBE2QL1,
ZNF785, ZNF284, POLD1, ZP4, ZNF266, RUNDC3B, OR51I2, TNNT1, RSPO4, ARL15, PRSS16, GPR87, UTRN, C9orf50, EDEM3, FHIT, STT3A, RBM14, CRISPLD1, PIP5K1A, FGL1, ZDHHC1, IFT172, RPS6KC1, ELOVL7,
STH, MEIS2, MEGF6, PLEKHA7, CLDN5, SIDT1, OGDHL, CD320, LRRC47, OR10A5, ACAP3, SUSD6, ARL2, ALLC, NAPSA, PPP1R8, PKIB, RFC2, MOCS3, LIMS2, SH3RF1, ADAMTS14, NKX2-1, VMO1, SYTL1,
PDE1A, SLC16A1, FAM193A, DDHD2, FFAR2, LYN, IQCF2, FATE1, ZNF700, PPID, FOXB1, KRTAP4-5, GPCPD1, CDRT15, RFPL2, EIF3I, ASB16, NTN4, LAP3, KIF3A, WSB1, LIPA, SIX6, SGPP2, WDR18,
EML1, NTHL1, LSM2, TPPP3, MAP2, TIMM50, NPR2, THBD, HOMER1, MYL12A, NAT1, MYO1A, PM20D2, DRC7, OPN3, SUSD3, NDUFS7, OXTR, S100A1, CCDC92, BAMBI, POLQ, PADI3, STK36, IL27,
CLMB, TTC39C, MRPL54, ZXDB, PCDH8, PSPH, RBM6, LYSMD3, SAXO6, HLA-J, ZBTB12, PRMT7, RETN, MAPK11, CCNL1, FMO4, SLC25A10, KIF5C, RASL11A, DISP2, MAF, ATP10B, MRPL11, APOE, MYD88
